Organism: Homo sapiens
Source: Enrichr library LINCS L1000 Chem Pert
Set type: genes differentially expressed after treatment with a drug or compound
Resource: https://clue.io/

Up-regulated or higher (121):
- POLR3F (RNA polymerase III subunit F)
- MNAT1 (MNAT1 component of CDK activating kinase)
- ITPR1 (inositol 1,4,5-trisphosphate receptor type 1)
- CYP4B1 (cytochrome P450 family 4 subfamily B member 1)
- ATP2C1 (ATPase secretory pathway Ca2+ transporting 1)
- SORBS3 (sorbin and SH3 domain containing 3)
- DSG2 (desmoglein 2)
- APOE (apolipoprotein E)
- CALU (calumenin)
- PRX (periaxin)
- CTRB2 (chymotrypsinogen B2)
- MBNL1 (muscleblind like splicing regulator 1)
- RPL18 (ribosomal protein L18)
- JPT2 (Jupiter microtubule associated homolog 2)
- NQO2 (N-ribosyldihydronicotinamide:quinone dehydrogenase 2)
- ZXDC (ZXD family zinc finger C)
- WNT7A (Wnt family member 7A)
- LOXL3 (lysyl oxidase like 3)
- ZNF232 (zinc finger protein 232)
- PLSCR2 (phospholipid scramblase 2)
- PKLR (pyruvate kinase L/R)
- UTP14A (UTP14A small subunit processome component)
- NPEPL1 (aminopeptidase like 1)
- RREB1 (ras responsive element binding protein 1)
- ZXDB (zinc finger X-linked duplicated B)
- NABP1 (nucleic acid binding protein 1)
- SOX11 (SRY-box transcription factor 11)
- SASH3 (SAM and SH3 domain containing 3)
- HOMER2 (homer scaffold protein 2)
- PLCE1 (phospholipase C epsilon 1)
- CPD (carboxypeptidase D)
- SLC27A3 (solute carrier family 27 member 3)
- EN1 (engrailed homeobox 1)
- ECD (ecdysoneless cell cycle regulator)
- PLXNA1 (plexin A1)
- SLC29A1 (solute carrier family 29 member 1 (Augustine blood group))
- DMP1 (dentin matrix acidic phosphoprotein 1)
- RIMS2 (regulating synaptic membrane exocytosis 2)
- DDX28 (DEAD-box helicase 28)
- XPNPEP1 (X-prolyl aminopeptidase 1)
- CHD7 (chromodomain helicase DNA binding protein 7)
- CA14 (carbonic anhydrase 14)
- C5 (complement C5)
- LAP3 (leucine aminopeptidase 3)
- CLIP1 (CAP-Gly domain containing linker protein 1)
- RFX1 (regulatory factor X1)
- RGS5 (regulator of G protein signaling 5)
- CCL25 (C-C motif chemokine ligand 25)
- ATP6V0E2 (ATPase H+ transporting V0 subunit e2)
- PAX4 (paired box 4)
- MTMR2 (myotubularin related protein 2)
- PTMA (prothymosin alpha)
- SPINK2 (serine peptidase inhibitor Kazal type 2)
- SRPK3 (SRSF protein kinase 3)
- PHKB (phosphorylase kinase regulatory subunit beta)
- PTK2B (protein tyrosine kinase 2 beta)
- IPO7 (importin 7)
- TAF4 (TATA-box binding protein associated factor 4)
- TBPL1 (TATA-box binding protein like 1)
- NPAS2 (neuronal PAS domain protein 2)
- AASS (aminoadipate-semialdehyde synthase)
- COBL (cordon-bleu WH2 repeat protein)
- PODXL (podocalyxin like)
- TCP10L3 (t-complex 10 like 3 (pseudogene))
- RFPL2 (ret finger protein like 2)
- CHD8 (chromodomain helicase DNA binding protein 8)
- ARID5A (AT-rich interaction domain 5A)
- ANKRD10 (ankyrin repeat domain 10)
- NR0B1 (nuclear receptor subfamily 0 group B member 1)
- CDHR1 (cadherin related family member 1)
- TRPM3 (transient receptor potential cation channel subfamily M member 3)
- SSTR3 (somatostatin receptor 3)
- SQLE (squalene epoxidase)
- SLC3A2 (solute carrier family 3 member 2)
- ARHGAP35 (Rho GTPase activating protein 35)
- RNASEH2A (ribonuclease H2 subunit A)
- TAF6 (TATA-box binding protein associated factor 6)
- PRDX6 (peroxiredoxin 6)
- PWP1 (PWP1 homolog, endonuclein)
- SIKE1 (suppressor of IKBKE 1)
- CARMIL1 (capping protein regulator and myosin 1 linker 1)
- DAP (death associated protein)
- ANAPC13 (anaphase promoting complex subunit 13)
- REEP4 (receptor accessory protein 4)
- HNF4G (hepatocyte nuclear factor 4 gamma)
- REG1CP (regenerating family member 1 gamma, pseudogene)
- SOD2 (superoxide dismutase 2)
- IL13RA1 (interleukin 13 receptor subunit alpha 1)
- PCGF2 (polycomb group ring finger 2)
- CDH3 (cadherin 3)
- AAK1 (AP2 associated kinase 1)
- CYP3A43 (cytochrome P450 family 3 subfamily A member 43)
- NR0B2 (nuclear receptor subfamily 0 group B member 2)
- CEP76 (centrosomal protein 76)
- SRC (SRC proto-oncogene, non-receptor tyrosine kinase)
- SLC22A1 (solute carrier family 22 member 1)
- WSB2 (WD repeat and SOCS box containing 2)
- UBQLN2 (ubiquilin 2)
- C11orf71 (chromosome 11 open reading frame 71)
- SPPL2B (signal peptide peptidase like 2B)
- ZWILCH (zwilch kinetochore protein)
- GPR107 (G protein-coupled receptor 107)
- SNAPC3 (small nuclear RNA activating complex polypeptide 3)
- PLXDC1 (plexin domain containing 1)
- AMDHD2 (amidohydrolase domain containing 2)
- PRG4 (proteoglycan 4)
- RPA1 (replication protein A1)
- AQP1 (aquaporin 1 (Colton blood group))
- PSMA7 (proteasome 20S subunit alpha 7)
- CYTH1 (cytohesin 1)
- FBXL12 (F-box and leucine rich repeat protein 12)
- NOTCH1 (notch receptor 1)
- FOXC2 (forkhead box C2)
- KNOP1 (lysine rich nucleolar protein 1)
- NIPSNAP1 (nipsnap homolog 1)
- PPP1R14B (protein phosphatase 1 regulatory inhibitor subunit 14B)
- SLC30A10 (solute carrier family 30 member 10)
- GUCY1B1 (guanylate cyclase 1 soluble subunit beta 1)
- RPL31 (ribosomal protein L31)
- ZWINT (ZW10 interacting kinetochore protein)
- SLC38A7 (solute carrier family 38 member 7)

Down-regulated or lower (53):
- ABCE1 (ATP binding cassette subfamily E member 1)
- ACSBG1 (acyl-CoA synthetase bubblegum family member 1)
- AHR (aryl hydrocarbon receptor)
- AKT3 (AKT serine/threonine kinase 3)
- ALDOA (aldolase, fructose-bisphosphate A)
- APAF1 (apoptotic peptidase activating factor 1)
- ARHGAP25 (Rho GTPase activating protein 25)
- ASAP3 (ArfGAP with SH3 domain, ankyrin repeat and PH domain 3)
- ATP5MG (ATP synthase membrane subunit g)
- ATP5PO (ATP synthase peripheral stalk subunit OSCP)
- ATXN2L (ataxin 2 like)
- ATXN7L1 (ataxin 7 like 1)
- AURKA (aurora kinase A)
- BEGAIN (brain enriched guanylate kinase associated)
- BMP1 (bone morphogenetic protein 1)
- CASC3 (CASC3 exon junction complex subunit)
- CCND1 (cyclin D1)
- CEP85 (centrosomal protein 85)
- CIB2 (calcium and integrin binding family member 2)
- CLEC1B (C-type lectin domain family 1 member B)
- COPB2 (coat protein complex I subunit beta 2)
- CPNE6 (copine 6)
- CPSF7 (cleavage and polyadenylation specific factor 7)
- CRISP3 (cysteine rich secretory protein 3)
- CRK (CRK proto-oncogene, adaptor protein)
- CRYZ (crystallin zeta)
- CSNK2A1 (casein kinase 2 alpha 1)
- CSPG4 (chondroitin sulfate proteoglycan 4)
- DAXX (death domain associated protein)
- DEXI (Dexi homolog)
- DLK2 (delta like non-canonical Notch ligand 2)
- DPT (dermatopontin)
- ELP4 (elongator acetyltransferase complex subunit 4)
- FLJ11292
- FRS2 (fibroblast growth factor receptor substrate 2)
- GFRA3 (GDNF family receptor alpha 3)
- GGA1 (golgi associated, gamma adaptin ear containing, ARF binding protein 1)
- GOSR2 (golgi SNAP receptor complex member 2)
- GSDME (gasdermin E)
- GUSBP11 (GUSB pseudogene 11)
- GZMH (granzyme H)
- GZMK (granzyme K)
- HNRNPH2 (heterogeneous nuclear ribonucleoprotein H2)
- IFT81 (intraflagellar transport 81)
- KAZALD1 (Kazal type serine peptidase inhibitor domain 1)
- MTERF3 (mitochondrial transcription termination factor 3)
- NKAPD1 (NKAP domain containing 1)
- NRIP1 (nuclear receptor interacting protein 1)
- NUP133 (nucleoporin 133)
- PPIG (peptidylprolyl isomerase G)
- PRPF4 (pre-mRNA splicing tri-snRNP complex factor PRPF4)
- RFX5 (regulatory factor X5)
- RPL39L (ribosomal protein L39 like)

Gene list: CPC006 H1299 6H-penfluridol-30.0
